Gene list: BA-79-ZR48_1uM
Species: Homo sapiens
Database: Harmonizome dataset NIBR DRUG-seq U2OS MoA Box Gene Expression Profiles
Description: Dose=1uM, Caffeic Acid, 5-Lipoxygenase Inhibitors;HIV Integrase Inhibitors;Antioxidants targeting ALOX5 (Novartis, 689043)
Link: https://pubchem.ncbi.nlm.nih.gov/compound/689043
Set type: drug perturbation
Association: gene-drug perturbation associations by differential expression of gene following drug perturbation
Measurement: gene expression by RNA-seq

Increased expression (2):
- BLVRB (biliverdin reductase B)
- LDHB (lactate dehydrogenase B)

Decreased expression (1):
DCPS
